CPC015 MCF7 24H-bisacodyl-10.0
Homo sapiens, Enrichr library LINCS L1000 Chem Pert

Set type: genes differentially expressed after treatment with a drug or compound
Resource: https://clue.io/

Up-regulated or higher (216):
AASS, ABCA5, ABCF2, ACAN, ACAP1, ACO2, ACSBG1, ACTG1, ACTL6B, ADAMTS7, ADCY9, ADCYAP1, AIMP2, AKR1B1, AKT1, AMACR, AMDHD2, ANGPTL2, ANXA2P1, ANXA4, APEH, APOE, APOO, AQP1, ARHGAP25,
ARHGAP28, ARHGAP33, ARHGAP35, ARID1A, ARID5B, ARPC2, ASB4, ASIC2, ATG9A, ATP2B1, ATP2C1, ATP5MJ, AURKA, AVEN, BAG4, BAP1, BCLAF1, BDH2, BHLHE40, BNIP3, C11orf71, C5, CACNA1B, CACNA1D, CACNA1G,
CACNA1I, CACNG5, CALM1, CAPG, CAPN10, CAPRIN1, CASP10, CASP6, CAV2, CBX3, CCDC22, CCDC59, CCDC6, CCKBR, CCL18, CCL25, CCND2, CCR9, CD44, CDH15, CDKN2D, CDV3, CENPE, CEP104, CEP85,
CFH, CHD1L, CHD8, CLN8, CNPY2, COG5, COL6A3, COLGALT2, CORIN, COX16, COX7C, CRCP, CREB3L1, CRHR1, CRKL, CSF2RA, CST8, CTBP1, CTNND1, CTRB2, CUL4B, CUL5, CXCL6, CYLD, CYP4A11,
DDX10, DDX56, DKK3, DLGAP2, DNAI2, DNAJC24, DPM2, DSTN, DYSF, ECH1, EDEM3, EEF1A2, EEF1E1, EI24, ELAC2, ELAVL1, EN1, ENDOU, ENTREP3, EPS8, EPS8L1, FAM174C, FAM234B, FBXL12, FCER1G,
FDFT1, FGF6, FLJ42627, FOSL2, FOXF1, FOXI1, FUT4, GBE1, GOSR1, GPR107, GPR22, GRIK1, GTSE1, H2BC4, HBS1L, HCG4B, HEMK1, HFE, HNF4G, HNRNPH2, IL16, IL21R, IL4R, INKA2, IQGAP1,
ISOC1, ITGB1, ITGB2, JPT2, KAT6A, KAT7, KCNK1, KCNK5, KDM3A, KHDRBS3, KIF20A, KIRREL1, L1CAM, MAPKBP1, MAU2, MBNL1, MLNR, MPIG6B, MYOZ2, NABP1, NPR2, NR1I2, NUDT21, ODR4, OR10H2,
OSGIN1, P4HTM, PAGR1, PKLR, PKP3, PLEC, PLEKHH3, PLSCR3, PNP, POU5F1P4, PPIL2, PRCP, PROM1, PRY, PSMA7, PTK2B, PTPN18, PWP1, RAD50, RADX, RBMS1, REEP5, REG1CP, RNF167, ROBO3,
RTCB, SERPINA6, SGCB, SH3BP5, SOX11, TAF1A, TBC1D1, TMEM131L, TSKU, UBQLN2, USP14, UTP14A, VWA7, WASHC5, XPO7, ZWINT

Down-regulated or lower (123):
CD4, CHAD, PAICS, RAB31, APP, HS3ST3A1, AMD1, CDKAL1, ASTN1, ANXA2P3, ARNT, FOXJ1, BCCIP, CRKL, ST3GAL5, PSMB10, NR4A3, CLEC5A, EFCAB14, ANKRD2, ACOT7, HNRNPL, FOXG1, MCOLN1, LHX1,
ADGRB3, ACTL7A, ELAVL1, HAO1, IHH, AMBRA1, KEAP1, ZDHHC6, TOR1A, ARPP19, BCAP29, MNAT1, GABRP, CETN3, CASQ2, BCAT2, BID, HS2ST1, HSPA1A, CD24, ATP6V1D, DAXX, GNPTAB, ABHD2, FMO6P,
GABPB1-IT1, DOCK6, NSUN5, ABCC10, SYNE2, AFM, DNAJC4, CDC14B, CLIC4, H2AC15, BAD, BBIP1, HDGFL3, CDK1, RETREG1, STAT5B, AASDHPPT, ARNT2, CRYBB1, RPS6KA1, SLF2, CHRDL1, ADAM5, DLK2, YIPF1,
FN1, CALM3, DNAJB2, ACOX1, GRM4, ILF2, CASP2, CEBPD, CAPN9, FLJ21369, GPR15, GALR3, CCL8, CEBPA, ALMS1, AFF1, MSH6, NMT1, CTSD, GGA2, H2BC8, PRUNE1, ATM, MAP4K4, LRRC41,
DDX54, ASAH1, AAGAB, GORASP2, ASS1, ACAN, CRISP3, DCAF6, RPS6, GOLGA6A, BCL6, TGFBR2, CCNB2, NHLRC2, GPR161, CDC16, GUCY1A2, PLSCR1, GZMK, HBQ1, ADGRE3, WNT6, COPB2
